Set: MB
Species: Homo sapiens
Database: Enrichr library LINCS L1000 CRISPR KO Consensus Sigs
Set type: genes differentially expressed after knockdown, knockout, mutation or overexpression of the named gene
Resource: https://maayanlab.cloud/sigcom-lincs/#/Download

Up-regulated or higher (243):
ABHD10, ACYP2, ADAMDEC1, ADH1B, ADH1C, ADPRM, AGPAT5, AIDA, AKAP7, ANG, ANOS1, ARHGEF3, ARL3, ARL5A, ARPP19, ASF1A, ASPN, ATF1, ATP6V1D, B3GALNT1, BAALC, BANK1, BIRC5, CA2, CAND1,
CAPZA2, CCNA2, CCR7, CD36, CD40, CD93, CD99, CDCA4, CDK1, CDS1, CEACAM5, CETN2, CFAP20, CGRRF1, CHN1, CKS2, CLCA1, CLCA4, CLDND1, CLU, COMMD10, COMMD8, COPS4, COPS7A, COQ2,
COX17, COX7B, CPE, CRABP2, CRIP2, CSTA, CXCL10, CXCL12, CYB5R2, CYP2A6, CYP4B1, DAXX, DCK, DEPDC1, DMAC2L, DPY19L4, DUT, E2F8, EDNRB, EIF1AY, EMP1, ERH, ESD, ESR1, EXOC5,
FABP4, FASTKD3, FBXO5, FCER1A, FCGBP, FGF13, FIS1, FMO3, FOXG1, GAPDH, GEMIN2, GIMAP6, GINS1, GINS2, GRIA2, GTF2H5, HADH, HBB, HHEX, HIGD1A, HOXB2, HOXC6, HPGD, HSBP1, HSDL2,
IFT52, IGF1, IGFBP2, ILF2, INSIG1, ITGB3BP, KDM5D, KIF18A, KIF20A, KPNA3, KRT13, LPAR6, LSM1, LSM5, LUM, LY6D, MAD2L1, MB, MDFIC, MED28, MEOX2, MLF1, MOCS2, MPZL2, MREG,
MRPL13, MRPL39, MRPL42, MRPS28, MUC2, NAT1, NDUFA7, NDUFAB1, NDUFB6, NDUFS4, NEK2, NHERF1, NMU, NR3C2, NRN1, NSL1, NUDT21, NUP37, OLFM1, ORC1, PBK, PBX1, PCGF2, PCM1, PDGFRL,
PEX2, PFDN5, PIGC, PLA2G2A, PLAC8, PLEKHF2, PLPBP, POLE2, POLE3, PRDX2, PRELID3B, PRIM1, PRPF4, PSMA2, PSMA6, PSMB3, PSMD10, PXMP2, RAD51AP1, RBBP4, RBM3, RBX1, RFC3, RFC5, RGCC,
RHOA, RMI1, RNF138, RPA3, RPL35, RPRD1A, RPS4Y1, RPS5, RSL24D1, RUFY3, SAP30, SDC2, SDHAF3, SDHD, SELENBP1, SELENOP, SELL, SEPHS1, SERPINB9, SERPINF1, SLC26A3, SLC35A5, SMAD1, SNRPB, SNRPD2,
SNRPG, SOX11, SPARC, SPC25, SPINK5, SPON1, SPRR3, SPTLC1, SRI, SRSF1, ST6GALNAC5, SUB1, TAF9B, TBC1D31, TCIM, TCTA, TFF1, TFF3, TMEM14B, TMEM158, TMEM176B, TMEM267, TMEM38B, TMEM70, TMPO,
TPRKB, TSPAN13, TSPAN6, TTC33, TXN, UBE2N, UBL3, UBL5, UGCG, UGT2B17, USP13, VAMP5, VBP1, YEATS4, ZG16, ZNF226, ZNF652, ZNHIT3

Down-regulated or lower (242):
TNIP1 STC2 ADCY9 ADAMTS1 PLK2 CAPN3 NRCAM INAVA PNMA2 AKR1B1 AMIGO2 TFPI2 NT5E TPM1 VNN1 ADCY1 ACSM3 CD4 BICC1 TCIRG1 IL1R1 C1GALT1 FOLR1 VEGFA RRBP1
ITGB4 GDF15 JAG1 AZU1 ABHD2 LTBP1 PABPC4 CTBP2 SULT1C2 ZFP36 MPRIP TSPAN8 DDAH1 MYRF SLC7A5 COCH FNDC3B GSTM3 IFRD1 ARHGEF2 FADS3 PMEPA1 IRS2 TUG1 SPRED2
PRUNE2 GPRC5A SYNE1 SEMA3C PFKFB3 CTNS GLS HDLBP CLCN7 PRKCZ TUBA4A MVP TPSB2 DPEP1 PLXNB2 HIP1R RNASET2 CLIP2 CDA VAMP2 GATA6 AKR1C1 LRRC8D NDRG1 TNFRSF10B
LAMB1 CRISP3 NAV2 ABCC3 FST UROD MYH9 RND3 SLC38A1 SELPLG PDZK1IP1 PROM1 FN1 MICAL2 SMC1A SQSTM1 PCDH9 PLOD3 GRN TUFT1 TAX1BP3 SRC SPOCK1 PIEZO1 DLX5
PLAAT3 MICAL1 PYGB OXA1L ECM1 CEBPB CLIC4 SERPINB2 ELOVL1 GABARAPL1 PELI1 HECTD3 TIPARP UBR4 CTSD LAMC2 SPINT1 ZC3H12A CAP1 ITPR3 AKR1C2 TM4SF1 PICALM BASP1 ABCC1
LAMB3 TPSAB1 SMARCA2 SLPI PKP4 SFRP1 LTBP3 LCN2 IRS1 AOC1 F3 TPP1 DKK3 JUP MINK1 TULP4 PTK2B OSBPL10 ADM DNAJB2 CDH17 TPCN1 GADD45A CHAC1 TMBIM1
MAPK8IP3 ITGAV HMOX1 RERE NDUFS8 STXBP2 SLC4A2 CTDSPL AHNAK2 RGS4 BAMBI SCPEP1 CDC20 APOD SLC2A6 FILIP1L VGLL4 NPY TNFSF13 BMP4 LGALS3BP SIRPA MACF1 PDGFC SP140L
AGRN IPO13 AMOTL2 PRSS3 HERC2 PRG2 SLC39A4 LIF QPRT NAV3 HSPA1A RNF167 PARP12 SOX9 FXYD2 DKK1 SERPINH1 VTCN1 KCNJ16 CDKN1A TNFRSF11B TECR ANXA4 STK38 PENK
SLC7A7 SPATA20 IFI27 KCNAB2 FTH1 FOSB MAPKBP1 CXCL3 WLS MALT1 HTRA1 CSRP1 CFB EHD1 SIK1 G0S2 IGFBP3 CTSA MAP7 BCL2L1 CASP10 CD74 COL9A2 IFI6 APOL1
AKR1C3 SERPINE1 EPS8L2 GALNT10 ENC1 ALDH1A3 TIMM22 TSPO CTSG JUNB SIM2 RBP4 CEBPD GGT1 CALB1 LARP6 MMP7
